# LJP007 A375 24H-AZD4547-3.33

Organism: Homo sapiens
Source: Enrichr library LINCS L1000 Chem Pert
Set type: genes differentially expressed after treatment with a drug or compound
Resource: https://clue.io/

Up-regulated or higher (62):
AHR ALDOC ANKMY2 AOX1 APOBEC3B APOD AQP3 BASP1 BZW2 CITED2 CLPX CSRP2 CYB5A CYP1B1 CYP51A1 DEPTOR DHCR7 DPYSL2 FABP7 FADS1 FASN FDPS FGG FN1 GABBR2
GLUL GPRC5A GPX3 HLA-DQA1 HMGCR HMGCS1 HOPX HTATIP2 IDH1 IDI1 IGF2BP3 INSIG1 LDLR LMO3 LSS MAFB MSMO1 NAV2 NIBAN1 NSDHL PEG10 PLK2 RAB4A RBPMS S100A14
SCARB1 SCD SLC1A3 SLC27A3 SORBS1 SQLE SQSTM1 SRD5A1 SYBU TFPI TSPAN13 VSNL1

Down-regulated or lower (34):
- KLF4 (KLF transcription factor 4)
- DACH1 (dachshund family transcription factor 1)
- PLAT (plasminogen activator, tissue type)
- ZEB1 (zinc finger E-box binding homeobox 1)
- OLFM4 (olfactomedin 4)
- DSP (desmoplakin)
- TPM1 (tropomyosin 1)
- KRT23 (keratin 23)
- WT1 (WT1 transcription factor)
- TUSC3 (tumor suppressor candidate 3)
- PODXL (podocalyxin like)
- ID1 (inhibitor of DNA binding 1)
- PRKACB (protein kinase cAMP-activated catalytic subunit beta)
- ADD3 (adducin 3)
- HSD11B2 (hydroxysteroid 11-beta dehydrogenase 2)
- PIGB (phosphatidylinositol glycan anchor biosynthesis class B)
- SEMA3C (semaphorin 3C)
- AUTS2 (activator of transcription and developmental regulator AUTS2)
- CTSZ (cathepsin Z)
- H4C3 (H4 clustered histone 3)
- STC2 (stanniocalcin 2)
- CXCL8 (C-X-C motif chemokine ligand 8)
- XIST (X inactive specific transcript)
- CXCL12 (C-X-C motif chemokine ligand 12)
- CFTR (CF transmembrane conductance regulator)
- SRGN (serglycin)
- PLAC8 (placenta associated 8)
- MOK (MOK protein kinase)
- ALDH1A2 (aldehyde dehydrogenase 1 family member A2)
- ACSL5 (acyl-CoA synthetase long chain family member 5)
- CD69 (CD69 molecule)
- MYBL1 (MYB proto-oncogene like 1)
- PMEPA1 (prostate transmembrane protein, androgen induced 1)
- LGALS4 (galectin 4)
